ZNF81
Homo sapiens, CM4AI KOLF21J CRISPRi Gene Perturbation Atlas, Harmonizome

Up-regulated genes (243):
ABCA4, ABCC11, ACSL5, ACSM5, ACSS2, ADH4, ADRB1, AKAP10, ALDH3B1, AMDHD1, ANKLE1, ANKRD33, APOL6, ARMC12, ARMS2, ASIC3, ATP1B3, ATP2B3, ATP8B4, AVPR1B, BCL2L15, BMP5, BORCS5, BSX, C11orf42,
C13orf46, C20orf203, C2CD4B, C7orf57, CAMK2A, CARS1, CASQ2, CCDC179, CCDC47, CCT4, CD300LG, CD79A, CD8B2, CDC50A, CENPM, CEP295NL, CFAP97D1, CHST12, CITED1, CITED2, COX7A2L, CPLX4, CPZ, CRB1, CREG2,
CXCR5, CYP2A13, CYP2E1, DAO, DBH, DEPP1, DERPC, DHRS7C, DPP4, DRC7, DTD1, EPX, EVI5L, FAHD2A, FAM135B, FAM151A, FAM167A, FAM9B, FBXO40, FECH, FGL2, FOXP2, FRK, FSHR, FUBP3,
GABRR2, GALNT9, GATA5, GFI1, GH1, GOLGA8M, GPAT2, GPR135, GPR150, GPR84, GRAMD1C, GRAP2, GRXCR1, H2BC3, HCAR1, HGF, HNF4A, HPX, HVCN1, IFITM5, IL1R2, IL6, IMPG1, ING5, INTU,
IPO11, IRGM, ITGB2, ITSN2, KCNE4, KIAA0930, KIAA1755, KIF1A, KLRK1, KMO, KRT78, LEF1, LGALS14, LHX2, LOC124903233, LOC124903317, LRP6, LRRIQ3, LTA, LY9, MAGED4, MAPK11, MB, MEIKIN, MFAP5,
MIOX, MIXL1, MR1, MRC2, MS4A4A, MTUS2, MYBPHL, MYPN, MYRF, NDST4, NOG, NOTCH2NLB, NOTO, NOTUM, NPBWR1, NPIPA9, NT5E, NUDCD2, NXNL1, NYAP2, ODAD1, OLFM4, OR13A1, OR4D10, OR52D1,
OR52K1, OR56A4, OR5A1, OR7D2, OSGIN1, P2RX2, P2RY10, PCDHB6, PDE1B, PGM1, PLCZ1, PNMA6E, PNMA8B, PPARD, PRDM1, PRELP, PROB1, PRR18, PSG9, PTPN20, PTPRH, PVRIG, R3HDML, RNF113B, RNF148,
ROM1, RP1, RSPH10B, RTP3, RXFP2, RXRG, S100B, SAA4, SEPTIN12, SERPINB3, SERTM1, SH3BP1, SH3TC1, SIX3, SLC2A7, SLC35G6, SLC46A2, SLC5A2, SLC5A8, SLC6A20, SLC6A4, SLC9C2, SLITRK1, SLITRK4, SNUPN,
SPAM1, SPMIP7, SPRN, SRMS, STAB2, STOML3, SUPT3H, TAB2, TAF9B, TAFA3, TBC1D3L, TCF3, TDG, TDRD5, TEX36, TEX38, TLR6, TMEM121, TMEM176B, TMEM204, TMPRSS5, TPBGL, TRIM55, TRPT1, UBE2NL,
UBP1, URM1, VWF, WDR38, WDR97, WIPF3, XKR3, YBX2, YPEL4, ZBTB10, ZNF285, ZNF503, ZNF510, ZNF516, ZNF582, ZNF593OS, ZNF606, ZNF616
